Gene list: BEX4
Species: Homo sapiens
Database: Harmonizome dataset CM4AI KOLF21J CRISPRi Gene Perturbation Atlas
Description: brain expressed, X-linked 4. This gene is a member of the brain expressed X-linked gene family. The proteins encoded by some of the other members of this family act as transcription elongation factors which allow RNA polymerase II to escape pausing during elongation. Multiple alternatively spliced variants, encoding the same protein, have been identified. [provided by RefSeq, Aug 2011] (NCBI Entrez Gene Database, 56271)
Set type: gene perturbation
Association: gene-gene perturbation associations by differential expression of gene A following perturbation of gene B
Measurement: gene expression by RNA-seq

Increased expression (229):
PRB4, DCAF4L1, OR5K1, GLYAT, HORMAD1, CEP295NL, SIGLEC1, SCNN1G, GIMAP2, TRIM10, PRELP, PCDHA3, RLBP1, PRKAG3, RNF151, NTRK1, GPR75, CST11, ARID3C, TNIP3, ARSF, PTGFR, S100A1, LGR5, LRRC63,
CRYGN, RPEL1, ITIH6, SRMS, EPHB3, OC90, SOWAHB, LOC124900192, NCKAP1L, OR1L6, MS4A15, KCNE4, CPB1, FABP12, MEIKIN, BOLA2, WDR38, CATSPERT, PNLIPRP2, RD3, ELOVL3, TMPRSS6, HSPA6, DOK7, RAB36,
HTR3C, CYP21A2, ZNF726, FAM240C, SERTM2, LHFPL7, ACP4, CHCT1, BNIP5, MT3, PTH1R, KL, OSTN, ACE2, KCNT1, APOBEC4, SLAMF1, SH3TC2, RSPH14, BHLHA9, CCZ1, POLR2K, PIWIL1, FOXI2, PCDHGC4,
ASZ1, NPIPB8, PNPLA1, OR10AG1, TAS1R1, VCX3A, SAA4, MAG, APOB, BTNL9, PRSS57, KCNA5, OR13A1, MGP, TBC1D10C, LRRC32, POU3F3, CALHM3, DCAF8L2, PPEF2, CATIP, WFDC10A, HSPB7, GPR50, SYNE3,
TF, CTSE, MORC1, DNAJB13, MR1, SLC25A34, GLT1D1, GABRD, FAIM2, SPRN, SLC17A8, KCNA1, MAGEB17, PKDREJ, NR2E1, CFI, MROH2A, ZC3H11B, IRX4, PITX3, PCDHGA3, PPP1R3G, LMOD3, KLK11, GPT,
ITGAD, IL1B, AMDHD1, CDH19, CCNO, TMPRSS13, LMX1A, SDSL, ADAMDEC1, GOLGA8K, SLC6A13, IL10RA, PARP6, UGP2, FAAP100, LDHC, CD63, ARHGDIB, CIMAP1B, ZNHIT3, ABCE1, COTL1, PTMA, EIF4E2, GNAI1,
KRI1, CD300A, KLF5, SNURF, RHEB, SUMO2, ECD, IDO2, ZFAND5, CHRNB2, LOC124903233, CSAG1, INSYN2A, ZNF48, NADK, PPP2R2A, LAIR1, ETV2, TMC3, TMEM100, BRI3, IFNGR2, SRPX, BCDIN3D, CFL1,
TNK1, CKS2, IRF2BP2, ZNF286A, DCDC2, CUL3, NCS1, ZSCAN29, BAX, RAB13, ZNHIT1, RPS8, TELO2, MED25, KHNYN, RPL28, PRDX1, IRS2, MCMBP, FBXO41, GLA, PKD1L3, SINHCAF, AKAP8, UPK2,
TTLL1, RPL26, CPSF3, GJB7, TMPRSS9, CHMP3, EPDR1, SOS2, SMIM30, NOA1, MTRFR, RPS15A, TMEM183A, PRKAG2, HPSE2, DHRS7, CSNK1G2, TEK, SAMD3, RCE1, GANC, MUS81, DNAI2, ARSL, DOK6,
KIF17, STX12, ZDHHC7, MTAP

Decreased expression (116):
- TUBA8 (tubulin alpha 8)
- LMO1 (LIM domain only 1)
- CSMD3 (CUB and Sushi multiple domains 3)
- GABRR2 (gamma-aminobutyric acid type A receptor subunit rho2)
- BEX4 (brain expressed X-linked 4)
- SEMA7A (semaphorin 7A (JohnMiltonHagen blood group))
- GOLGA6L10 (golgin A6 family like 10)
- HACD4 (3-hydroxyacyl-CoA dehydratase 4)
- XPOT (exportin for tRNA)
- USH1G (USH1 protein network component sans)
- RORC (RAR related orphan receptor C)
- C17orf107 (chromosome 17 open reading frame 107)
- VIT (vitrin)
- CD48 (CD48 molecule)
- MSX1 (msh homeobox 1)
- SPINK6 (serine peptidase inhibitor Kazal type 6)
- FGF10 (fibroblast growth factor 10)
- PCDHGA11 (protocadherin gamma subfamily A, 11)
- CLNK (cytokine dependent hematopoietic cell linker)
- KCNRG (potassium channel regulator)
- POSTN (periostin)
- OR10A2 (olfactory receptor family 10 subfamily A member 2)
- TRPM1 (transient receptor potential cation channel subfamily M member 1)
- LAMP3 (lysosome associated membrane protein 3)
- CHAD (chondroadherin)
- LCT (lactase)
- C1QTNF1 (C1q and TNF related 1)
- CADM2 (cell adhesion molecule 2)
- NAT2 (N-acetyltransferase 2)
- AJM1 (apical junction component 1 homolog)
- CFAP157 (cilia and flagella associated protein 157)
- OR52N2 (olfactory receptor family 52 subfamily N member 2)
- GREP1 (glycine rich extracellular protein 1)
- ITGAM (integrin subunit alpha M)
- ITGAL (integrin subunit alpha L)
- FIMP1 (fertilization-influencing membrane protein 1)
- CTSO (cathepsin O)
- CRYBB3 (crystallin beta B3)
- HCRT (hypocretin neuropeptide precursor)
- IL16 (interleukin 16)
- NEIL3 (nei like DNA glycosylase 3)
- MVK (mevalonate kinase)
- ACADS (acyl-CoA dehydrogenase short chain)
- RIN1 (Ras and Rab interactor 1)
- MAPK4 (mitogen-activated protein kinase 4)
- ZNF446 (zinc finger protein 446)
- TTPA (alpha tocopherol transfer protein)
- ZC3H12C (zinc finger CCCH-type containing 12C)
- KCNIP3 (potassium voltage-gated channel interacting protein 3)
- SLC8A1 (solute carrier family 8 member A1)
- RAB24 (RAB24, member RAS oncogene family)
- LSAMP (limbic system associated membrane protein)
- GRID2 (glutamate ionotropic receptor delta type subunit 2)
- CAAP1 (caspase activity and apoptosis inhibitor 1)
- ATP6V1C2 (ATPase H+ transporting V1 subunit C2)
- LOC124904942 (uncharacterized LOC124904942)
- ITPRIPL1 (ITPRIP like 1)
- PDCD6 (programmed cell death 6)
- ITGA1 (integrin subunit alpha 1)
- PTK2 (protein tyrosine kinase 2)
- HRK (harakiri, BCL2 interacting protein)
- CCDC62 (coiled-coil domain containing 62)
- CAPG (capping actin protein, gelsolin like)
- MRPL51 (mitochondrial ribosomal protein L51)
- RLF (RLF zinc finger)
- WWP2 (WW domain containing E3 ubiquitin protein ligase 2)
- DDX11 (DEAD/H-box helicase 11)
- FAM111B (FAM111 trypsin like peptidase B)
- ZNF765 (zinc finger protein 765)
- PTPN4 (protein tyrosine phosphatase non-receptor type 4)
- EMC4 (ER membrane protein complex subunit 4)
- ELL2 (elongation factor for RNA polymerase II 2)
- ANXA9 (annexin A9)
- USF2 (upstream transcription factor 2, c-fos interacting)
- PLXNA4 (plexin A4)
- USP32 (ubiquitin specific peptidase 32)
- GNGT1 (G protein subunit gamma transducin 1)
- GREM2 (gremlin 2, DAN family BMP antagonist)
- CNRIP1 (cannabinoid receptor interacting protein 1)
- RNF220 (ring finger protein 220)
- ZNF674 (zinc finger protein 674)
- GRK2 (G protein-coupled receptor kinase 2)
- WIF1 (Wnt inhibitory factor 1)
- ADAM11 (ADAM metallopeptidase domain 11)
- RABGGTA (Rab geranylgeranyltransferase subunit alpha)
- PIP5K1A (phosphatidylinositol-4-phosphate 5-kinase type 1 alpha)
- PIF1 (PIF1 5'-to-3' DNA helicase)
- SLC41A3 (solute carrier family 41 member 3)
- MAP3K1 (mitogen-activated protein kinase kinase kinase 1)
- TBC1D31 (TBC1 domain family member 31)
- CP (ceruloplasmin)
- APOBEC2 (apolipoprotein B mRNA editing enzyme catalytic subunit 2)
- SKIL (SKI like proto-oncogene)
- VWA5B1 (von Willebrand factor A domain containing 5B1)
- CAP2 (cyclase associated actin cytoskeleton regulatory protein 2)
- THUMPD3 (THUMP domain 3 tRNA guanosine methyltransferase)
- C1QTNF3 (C1q and TNF related 3)
- SYNCRIP (synaptotagmin binding cytoplasmic RNA interacting protein)
- USP42 (ubiquitin specific peptidase 42)
- FPR3 (formyl peptide receptor 3)
- RAI2 (retinoic acid induced 2)
- DNAH12 (dynein axonemal heavy chain 12)
- BMP2 (bone morphogenetic protein 2)
- KAT2A (lysine acetyltransferase 2A)
- ZIC3 (Zic family zinc finger 3)
- DLG1 (discs large MAGUK scaffold protein 1)
- PCGF3 (polycomb group ring finger 3)
- PODXL2 (podocalyxin like 2)
- PIBF1 (progesterone immunomodulatory binding factor 1)
- EPS8L2 (EPS8 signaling adaptor L2)
- RBM12B (RNA binding motif protein 12B)
- ATXN3 (ataxin 3)
- IFT57 (intraflagellar transport 57)
- RGS5 (regulator of G protein signaling 5)
- MOB3B (MOB kinase activator 3B)
- LIPE (lipase E, hormone sensitive type)
